Set: (S)-(-)-Pindolol
Species: Homo sapiens
Database: Harmonizome dataset DeepCoverMOA Drug Mechanisms of Action
Link: https://pubchem.ncbi.nlm.nih.gov/compound/688095
Set type: drug perturbation
Association: gene-small molecule associations by differential expression of gene following small molecule perturbation
Measurement: protein expression by mass spectrometry

High expression (100):
- CUBN (cubilin)
- THAP9 (THAP domain containing 9)
- SNED1 (sushi, nidogen and EGF like domains 1)
- ZNF169 (zinc finger protein 169)
- SH3RF2 (SH3 domain containing ring finger 2)
- NR1D2 (nuclear receptor subfamily 1 group D member 2)
- LYPD3 (LY6/PLAUR domain containing 3)
- KMT2B (lysine methyltransferase 2B)
- ADGRV1 (adhesion G protein-coupled receptor V1)
- SLC41A3 (solute carrier family 41 member 3)
- FZD3 (frizzled class receptor 3)
- TM7SF2 (transmembrane 7 superfamily member 2)
- PTGS1 (prostaglandin-endoperoxide synthase 1)
- TTLL4 (tubulin tyrosine ligase like 4)
- PPP4R4 (protein phosphatase 4 regulatory subunit 4)
- GALNT5 (polypeptide N-acetylgalactosaminyltransferase 5)
- ZNF692 (zinc finger protein 692)
- YPEL5 (yippee like 5)
- HMCN1 (hemicentin 1)
- REX1BD (required for excision 1-B domain containing)
- ADGRG6 (adhesion G protein-coupled receptor G6)
- STON2 (stonin 2)
- AASDH (aminoadipate-semialdehyde dehydrogenase)
- NOL3 (nucleolar protein 3)
- SLC6A6 (solute carrier family 6 member 6)
- DDIT4 (DNA damage inducible transcript 4)
- TRPM7 (transient receptor potential cation channel subfamily M member 7)
- ZNF2 (zinc finger protein 2)
- ZDHHC3 (zDHHC palmitoyltransferase 3)
- ALG12 (ALG12 alpha-1,6-mannosyltransferase)
- CA8 (carbonic anhydrase 8 (inactive))
- ABITRAM (actin binding transcription modulator)
- MCF2L (MCF.2 cell line derived transforming sequence like)
- RAB36 (RAB36, member RAS oncogene family)
- BOD1 (biorientation of chromosomes in cell division 1)
- TP73 (tumor protein p73)
- ALOXE3 (arachidonate epidermal lipoxygenase 3)
- SLC11A2 (solute carrier family 11 member 2)
- ZNF263 (zinc finger protein 263)
- XBP1 (X-box binding protein 1)
- NAA38 (N-alpha-acetyltransferase 38, NatC auxiliary subunit)
- TFAP2E (transcription factor AP-2 epsilon)
- KCNN4 (potassium calcium-activated channel subfamily N member 4)
- STK35 (serine/threonine kinase 35)
- CBLL1 (Cbl proto-oncogene like 1)
- CYBA (cytochrome b-245 alpha chain)
- TRAF3 (TNF receptor associated factor 3)
- PLEKHA7 (pleckstrin homology domain containing A7)
- PCNX1 (pecanex 1)
- MCOLN2 (mucolipin TRP cation channel 2)
- ANKS6 (ankyrin repeat and sterile alpha motif domain containing 6)
- RND3 (Rho family GTPase 3)
- SELENOK (selenoprotein K)
- CPLANE1 (ciliogenesis and planar polarity effector complex subunit 1)
- WDR89 (WD repeat domain 89)
- PCTP (phosphatidylcholine transfer protein)
- AP5B1 (adaptor related protein complex 5 subunit beta 1)
- ZNF430 (zinc finger protein 430)
- TIMM8B (translocase of inner mitochondrial membrane 8 homolog B)
- ONECUT3 (one cut homeobox 3)
- ABHD4 (abhydrolase domain containing 4, N-acyl phospholipase B)
- SGSM1 (small G protein signaling modulator 1)
- ENTPD4 (ectonucleoside triphosphate diphosphohydrolase 4)
- ATF7 (activating transcription factor 7)
- LRRC7 (leucine rich repeat containing 7)
- NPNT (nephronectin)
- LRRFIP1 (LRR binding FLII interacting protein 1)
- MZT2B (mitotic spindle organizing protein 2B)
- TBC1D13 (TBC1 domain family member 13)
- RTN4RL2 (reticulon 4 receptor like 2)
- PARPBP (PARP1 binding protein)
- IDUA (alpha-L-iduronidase)
- MON1B (MON1 vesicular trafficking associated B)
- OSMR (oncostatin M receptor)
- SPICE1 (spindle and centriole associated protein 1)
- TNNC2 (troponin C2, fast skeletal type)
- RCE1 (Ras converting CAAX endopeptidase 1)
- H4C1 (H4 clustered histone 1)
- AGAP2 (ArfGAP with GTPase domain, ankyrin repeat and PH domain 2)
- SOCS2 (suppressor of cytokine signaling 2)
- HEXD (hexosaminidase D)
- PXMP2 (peroxisomal membrane protein 2)
- CREBZF (CREB/ATF bZIP transcription factor)
- ZNF566 (zinc finger protein 566)
- POTEE (POTE ankyrin domain family member E)
- NR2C1 (nuclear receptor subfamily 2 group C member 1)
- PMF1 (polyamine modulated factor 1)
- VMA21 (vacuolar ATPase assembly factor VMA21)
- BLOC1S4 (biogenesis of lysosomal organelles complex 1 subunit 4)
- MTHFR (methylenetetrahydrofolate reductase)
- PGGT1B (protein geranylgeranyltransferase type I subunit beta)
- SLC25A33 (solute carrier family 25 member 33)
- EPHA5 (EPH receptor A5)
- PHF13 (PHD finger protein 13)
- MRPS18C (mitochondrial ribosomal protein S18C)
- AP1S2 (adaptor related protein complex 1 subunit sigma 2)
- PRSS12 (serine protease 12)
- SHC4 (SHC adaptor protein 4)
- ERCC6L2 (ERCC excision repair 6 like 2)
- SLC41A2 (solute carrier family 41 member 2)

Low expression (99):
TRIM35, NCKAP5L, ABHD2, ADCK5, SIGIRR, ICOSLG, FAM185A, HSP90AB4P, AKNA, FN1, ZFPM1, ZC3H6, ZNF200, MYL3, QTGAL, PPARD, B9D1, MYPOP, HEMK1, SBNO2, CORO2B, H2AC18, ZMAT5, CNTRL, KANK3,
ADAMTS7, CMTM4, SELENOM, FABP6, LYSMD1, EPHB3, ZCCHC24, CYTH3, MCTS2, ATP8B2, LSM5, MYO9A, TESC, MARK4, ABCB4, ISL2, SLC4A11, SGMS2, GNAZ, ZNF431, DYNC2I1, STK17B, KCTD12, PRMT2, LIN7A,
RNF13, ZC3H14, H2AC21, TMEM39B, DPYD, MAD2L1BP, ETV5, PABPN1, CCSAP, F13A1, CTSC, ANKRD36, RGS12, SKIL, WHR1, DNPH1, FOXO1, ANXA6, ALDH1A1, TLE1, ATP8B3, RWDD2A, MAGEA2, JPT1, ASB13,
STC2, NUDT7, TTC17, ARHGAP31, CDKN1A, CNTLN, INO80C, ANAPC11, TMEM161B, ZNF711, FLNA, CDA, SULT1C2, DENND5A, HIF1A, AGTPBP1, TPM1, EXT1, PPHLN1, METAP1D, ZNF639, PLAUR, GMEB2, MIMS2
